CB-13-ZM26_10uM
Homo sapiens, Harmonizome dataset NIBR DRUG-seq U2OS MoA Box Gene Expression Profiles

Dose=10uM, Arotinoid acid, Retinoid RAR Agonists targeting RARA (Novartis, 5289501)

Link: https://pubchem.ncbi.nlm.nih.gov/compound/5289501
Set type: drug perturbation
Association: gene-drug perturbation associations by differential expression of gene following drug perturbation
Measurement: gene expression by RNA-seq

Increased expression (19):
DHRS3, NPC2, KRT18, RNF187, IGFBP6, EFHD2, SRI, UPP1, TIMP1, ELF3, HOXA5, HMGA1, TGM2, CCL26, NANS, ATF7IP2, SNX8, RPL23, HOXA4

Decreased expression (7):
- AMIGO2 (adhesion molecule with Ig like domain 2)
- CRYAB (crystallin alpha B)
- CAV1 (caveolin 1)
- KRT17 (keratin 17)
- CTSL (cathepsin L)
- CLPTM1L (CLPTM1 like)
- KRT16 (keratin 16)
